Organism: Homo sapiens
Source: Enrichr library LINCS L1000 Chem Pert
Set type: genes differentially expressed after treatment with a drug or compound
Resource: https://clue.io/

Up-regulated or higher (66):
ALDH18A1 AP2S1 AQP1 ARC ARHGAP33 ARHGAP35 ARID5B ARSD ASIC2 ATP11A ATP1A1 ATP5F1D CARMIL1 CBX3 CD4 CD80 CDK10 CEACAM1 CEP72 CLCNKB CLDN7 COL16A1 DCAF11 DDX10 DHRS7
DKK3 DSN1 ECEL1 EIF4E EMC7 EN1 FBLN2 HNRNPA3 IL22RA1 INTS9 ITPK1 JAK3 KCND3 KIF5C LAP3 LILRB3 LOXL3 LSM14A MAP2K2 MEIS3P1 MOCS2 MT1G MTMR7 NBR1 NCR3
NPTN NPTX1 OGFRL1 PHKB PPIL2 RAD51C REX1BD SORBS3 ST8SIA3 SYK TCF12 UBE2C ULK2 XBP1 ZNF132 ZWINT

Down-regulated or lower (40):
- ABCC6 (ATP binding cassette subfamily C member 6)
- ABCG1 (ATP binding cassette subfamily G member 1)
- ADM (adrenomedullin)
- AMZ2 (archaelysin family metallopeptidase 2)
- APMAP (adipocyte plasma membrane associated protein)
- APOC4 (apolipoprotein C4)
- ARL2BP (ARF like GTPase 2 binding protein)
- CARD10 (caspase recruitment domain family member 10)
- CDC14B (cell division cycle 14B)
- CDC16 (cell division cycle 16)
- CEACAM5 (CEA cell adhesion molecule 5)
- CENPC (centromere protein C)
- CPNE6 (copine 6)
- CREBL2 (cAMP responsive element binding protein like 2)
- CUL4B (cullin 4B)
- DAXX (death domain associated protein)
- DUSP4 (dual specificity phosphatase 4)
- DYNC2LI1 (dynein cytoplasmic 2 light intermediate chain 1)
- EML3 (EMAP like 3)
- ENPP1 (ectonucleotide pyrophosphatase/phosphodiesterase 1)
- EVA1B (eva-1 homolog B)
- GABPB1-IT1 (GABPB1 intronic transcript)
- HFE (homeostatic iron regulator)
- HLA-DRA (major histocompatibility complex, class II, DR alpha)
- IL1B (interleukin 1 beta)
- LINC00574 (long independently transcribed non-coding RNA 574)
- MELK (maternal embryonic leucine zipper kinase)
- RNMT (RNA guanine-7 methyltransferase)
- RRN3 (RNA polymerase I transcription factor RRN3)
- STX4 (syntaxin 4)
- TMEM109 (transmembrane protein 109)
- TMEM230 (transmembrane protein 230)
- TNFRSF21 (TNF receptor superfamily member 21)
- ZMIZ1 (zinc finger MIZ-type containing 1)
- ZNHIT1 (zinc finger HIT-type containing 1)
- ZRSR2 (zinc finger CCCH-type, RNA binding motif and serine/arginine rich 2)
- ZSCAN12 (zinc finger and SCAN domain containing 12)
- ZSCAN16 (zinc finger and SCAN domain containing 16)
- ZYX (zyxin)
- ZZEF1 (zinc finger ZZ-type and EF-hand domain containing 1)

Set: CPC006 HCC15 6H-BRD-K04853698-10.0
